Organism: Homo sapiens
Source: Enrichr library LINCS L1000 Chem Pert
Set type: genes differentially expressed after treatment with a drug or compound
Resource: https://clue.io/

Up-regulated or higher (68):
AMIGO2, ANO1, CCN2, CD200, CD55, CD9, CD99, COL5A2, DDX3Y, DEPP1, DUSP4, E2F2, EGFR, EIF1AY, EMP1, ETHE1, FAXDC2, FBLN1, FBN2, FYN, FZD6, GABRP, GADD45B, GIMAP6, GRN,
HAL, IFI27, IFI6, IFITM1, IGF2BP2, IL7R, IRS2, ITGAV, JAG1, KCNJ2, KDM5D, KRT1, LAMA3, LAMC2, LBH, LDLRAD4, LGALS3, LIMS1, LYST, MAP1B, MME, MXI1, N4BP2L1, NAP1L1, NETO2,
NPDC1, PDGFD, PLCB4, PRPS2, PTCH1, RGS10, RRAS2, SERPINB9, SERPINF1, SHC1, SLC30A1, SQSTM1, TIPARP, TNFSF10, TRIM2, USP9Y, VAT1, WDR45

Down-regulated or lower (48):
- PRKAR2B (protein kinase cAMP-dependent type II regulatory subunit beta)
- AUTS2 (activator of transcription and developmental regulator AUTS2)
- DHCR7 (7-dehydrocholesterol reductase)
- DDIT4 (DNA damage inducible transcript 4)
- XIST (X inactive specific transcript)
- BIRC5 (baculoviral IAP repeat containing 5)
- SCARB1 (scavenger receptor class B member 1)
- CKS2 (CDC28 protein kinase regulatory subunit 2)
- GOT1 (glutamic-oxaloacetic transaminase 1)
- HMGCS1 (3-hydroxy-3-methylglutaryl-CoA synthase 1)
- PLK1 (polo like kinase 1)
- PLOD2 (procollagen-lysine,2-oxoglutarate 5-dioxygenase 2)
- KRT19 (keratin 19)
- MAP7 (microtubule associated protein 7)
- STEAP1 (STEAP family member 1)
- CENPE (centromere protein E)
- MUC1 (mucin 1, cell surface associated)
- DHRS2 (dehydrogenase/reductase 2)
- ANXA3 (annexin A3)
- POSTN (periostin)
- UBE2S (ubiquitin conjugating enzyme E2 S)
- PDZK1 (PDZ domain containing 1)
- REEP1 (receptor accessory protein 1)
- HAS2 (hyaluronan synthase 2)
- DDX39A (DExD-box helicase 39A)
- KIF20A (kinesin family member 20A)
- DHCR24 (24-dehydrocholesterol reductase)
- INSIG1 (insulin induced gene 1)
- CDCA3 (cell division cycle associated 3)
- SCD (stearoyl-CoA desaturase)
- TSPAN13 (tetraspanin 13)
- SPP1 (secreted phosphoprotein 1)
- PCCB (propionyl-CoA carboxylase subunit beta)
- DDX10 (DEAD-box helicase 10)
- BHLHE40 (basic helix-loop-helix family member e40)
- JMJD6 (jumonji domain containing 6, arginine demethylase and lysine hydroxylase)
- AZGP1 (alpha-2-glycoprotein 1, zinc-binding)
- H2AZ2 (H2A.Z variant histone 2)
- TFRC (transferrin receptor)
- DBF4 (DBF4-CDC7 kinase regulatory subunit)
- ODC1 (ornithine decarboxylase 1)
- RAD51C (RAD51 paralog C)
- PEG3 (paternally expressed 3)
- QDPR (quinoid dihydropteridine reductase)
- KPNA2 (karyopherin subunit alpha 2)
- HMOX1 (heme oxygenase 1)
- CYP51A1 (cytochrome P450 family 51 subfamily A member 1)
- IDI1 (isopentenyl-diphosphate delta isomerase 1)

Gene set: LJP006 HME1 24H-ZSTK-474-0.37
